Gene set: CB-92-FS28_0.01uM
Species: Homo sapiens
Database: Harmonizome dataset NIBR DRUG-seq U2OS MoA Box Gene Expression Profiles
Description: Dose=0.01uM (Novartis)
Set type: drug perturbation
Association: gene-drug perturbation associations by differential expression of gene following drug perturbation
Measurement: gene expression by RNA-seq

Increased expression (8):
APRT, MCM4, PPDPF, TMSB10, RPL37, LGALS1, FAU, CST3

Decreased expression (3):
- SAV1 (salvador family WW domain containing protein 1)
- HTATIP2 (HIV-1 Tat interactive protein 2)
- MVK (mevalonate kinase)
